Organism: Homo sapiens
Source: Harmonizome dataset RummaGEO Gene Perturbation Signatures
Set type: gene perturbation
Association: gene-gene perturbation associations by differential expression of genes across RNA-seq samples from NCBI GEO
Measurement: gene expression by RNA-seq

Increased expression (981):
AIFM2, PDCD1, ZKSCAN5, CENATAC, SLC20A1, SEMA3G, HIBCH, FAM117A, ZNF14, PCDH17, RHEBL1, HEXB, MPLKIP, SERHL2, NFE2, FAM151B, FUT1, NXPH4, BCL6, PLEKHB2, RRAGC, DNAJB2, USP30, SYP, SLC25A42,
PSMC6, RETSAT, PARVG, LZTFL1, MEF2D, GOLGB1, UBB, DTNBP1, IER5, GDF7, TUBB4A, IGBP1, IL23A, GRB14, LNP1, SAR1B, TBPL1, SLC39A1, DNAJC12, CLU, GPR173, PRSS16, TMEM79, SRP19, PSMD6,
TNFRSF6B, TM4SF19, TBC1D20, SCRT1, CRYBA2, GPT2, MED19, ADAMTSL4-AS2, FOSB, CSF1, DOLPP1, BHLHA15, WARS1, HMGCLL1, TJP3, GPR108, USP35, LRRC59, ATOSB, ULK1, NPPC, ZFP36, LENG1, CD48, TCTN1,
PPP1R15A, HOXA13, SPRY4, PBXIP1, SLC3A2, GRTP1, CIRSR, CD37, CGRRF1, BTN3A3, DNAJB6, CFHR1, SLC25A14, SERPINH1, PIP5KL1, MTCH1, EIF3H, ZNF134, KCNH3, CHMP4C, PNMA8A, GMPPB, SLC25A29, SOCS3, ARG2,
SGSH, CCNB1IP1, HSPA4, YJU2, ADRM1, MORN4, PSMC2, TACR1, CREB3L4, RGS16, DSEL, ZNF266, REXO2, HSPA1B, SNAI1, TEX19, NR4A1, SLC7A5, NKAIN4, RNF10, SMPDL3A, JDP2, GTF2F1, TUFT1, FKBP4,
HMOX1, INPP5A, KCNMB4, FOSL1, MSX1, SAP18, GARS1, BAMBI, TTC1, RTN3, RNASE7, MPC2, ZCCHC12, TCEAL9, MLF1, C12orf76, CHAC1, GADD45A, NAGPA, DSTN, PSMA1, GABARAPL1, MACO1, TOM1, MTMR11,
ETV5, SLC35E4, ZNF446, LOC102724560, PHF1, LMBR1L, GADD45B, RBBP8NL, PDIA3, CACYBP, HBP1, ATG9A, PIM3, ZNF771, ING4, NPY, TENT5C, ZNF473, MAP1LC3B, ALOXE3, TRIM62, DOK2, ZNF419, ZMAT2, HSPE1,
VLDLR, TSR2, VAMP2, PLPPR5, ARL4C, TNFSF9, ARHGEF16, LETMD1, MAFF, NKX6-3, KAT5, FAM43A, RPL3L, AKAP19, OARD1, H2AC25, PSG11, OIT3, MC1R, SUGT1, G6PC1, P4HA2, ASNS, RIPK4, TNNT3,
ZNF547, CHPF, STX5, APTX, PKD2L1, TMPRSS4, IL17RA, CYSTM1, CCDC184, FRMD6, SNIP1, ADM2, CNBD2, RADIL, CASP4, DNASE2, GDI1, DMTN, CYP2R1, BSDC1, HPD, CLEC18B, SEC11A, CASP1, PHTF1,
FGF14, TMEM216, FBXO7, ADRA2C, REEP5, SLC2A3, PCDH9, CEBPB, APMAP, FGFRL1, ALDH2, RSPO1, CCL4, ZSCAN9, G0S2, TOLLIP, LGMN, GPN1, BEX2, CDIPT, LRRC25, VPS37B, PRDM12, FLCN, PSAT1,
FAM219A, SLC6A8, PXDN, METAP1, HGS, NUCB1, NGFR, ZNF350, MPL, DIRAS1, ABCD4, GPR61, CHKA, ALG14, NME7, GADD45G, COPZ1, LYRM9, CHPF2, PRPH2, RHOH, NHSL1, MBOAT7, DESI2, PINK1,
DDIT3, BSPRY, CLCN7, ASPNAT, MED31, PIGH, SOD1, CSTB, BHLHE41, PPP1R11, PIERCE1, NAPSA, PPY, CLCN6, DEDD2, MEF2B, RASD2, STK40, WBP2, SORT1, TMEM59, ACD, PSMD7, LOC102724023, TBX21,
SEC61A1, FOXL2, ILRUN, RAB17, SORBS1, HSPA1L, DNAJB1, SH3PXD2B, ATP6V1D, GLYATL2, TRMO, JMJD6, CRY2, ULBP2, ZNF622, SELENOK, CCR7, H2AC6, ZNF836, NPIPA2, CCDC32, BTN2A1, CCL3L1, SLC17A5, ZNF233,
YIPF1, ZNF222, C9orf85, SLC6A16, MED6, PLOD3, PCMT1, MIDN, TRPS1, FOSL2, TESK1, VPS11, RAB7A, MED10, MANF, TMEM231, TFIP11, IL1R2, NPLOC4, TRIM26, MOK, RHBDL2, DUX4, SLC8B1, C15orf40,
TNFSF18, MRC1, WASHC3, PLOD1, DHDDS, RAB4A-AS1, ARMCX6, DMBX1, SPATA2, RNF130, OSCP1, MARCHF9, DPF1, AZIN2, YPEL4, ADCY6, B4GALNT1, PLK2, HSD17B4, ANAPC16, SGTA, STIP1, TUBA1A, FTCD, ZNF16,
GTF2B, SHMT2, SRXN1, PCDHB3, INAFM2, PCTP, EIF4A3, BRF2, UPP1, DUSP8, TCEAL5, GABARAPL2, CD244, PLA2G15, SETD4, SPSB1, GPATCH3, MAFA, NMRK2, GPHRA, SSR3, ZNF394, TOX2, CCDC3, MPZ,
DAGLB, BIK, H2BC21, AKAP17A, SLC12A7, ARMCX3, YPEL5, PKN3, JAG2, PGF, EWSR1, ENO2, MYCT1, LDAF1, RGPD2, PI4K2A, OVOL2, CNNM2, PNLDC1, AP5Z1, NECTIN2, SFTPA2, EIF1, CAB39L, SQOR,
PLEKHO2, WHRN, SGSM1, IL10RA, HSPA8, PLPPR3, OR2L2, FTL, RENBP, KCNK6, SELENOS, ARFIP2, STATH, KLK8, MXD1, SURF4, CNDP2, DLGAP3, PNCK, CHRNA4, ARF4, CLK3, RHOB, ZNF707, MICA,
AHSA1, PLAUR, PHACTR1, FICD, NSFL1C, APLP2, TPD52L2, HBEGF, AMDHD2, HOXA1, COL17A1, HSD17B11, RNF113A, PSMD3, HSPH1, SUMF2, SERPINI1, CEBPG, GCC1, SPINDOC, CLEC9A, LTBP4, MARS1, RNF149, TMEM35B,
CDKN2C, TBC1D7, CCT4, FGF21, TMEFF2, PSMD11, DNAJA1, TAF7, LITAF, TENT5A, KCTD5, ENKD1, XBP1, AVPI1, TXNL1, ELOC, MED30, ANKRD37, GCNA, SLC66A3, FOXO3, H2BC12, HRK, SRP14, CTSA,
EEF1A1, ALKBH3, UNC45B, ZNF121, NUTM2B, LMO2, RASGEF1B, ACTRT3, C1orf210, SLC1A4, ITPKC, SLC2A12, TNFRSF12A, HSP90AA1, CRIPT, PPARGC1A, DACT3, RTF2, TXNL4B, WHAMM, BFSP1, DMAP1, ATP8B3, CIART, EFHD1,
CCDC59, PREB, UQCC5, COX19, CLN3, SLC43A1, AREG, EMC7, MRPL44, CHCHD7, UNC50, BLOC1S2, TMEM70, CGB7, STUM, TXNDC11, ANKMY2, FBXO6, MARCHF3, RELL1, RBM23, BANP, PHLDA1, SIAH2, SLC25A25,
PSMC1, NGRN, SERPINE2, PCGF1, EGFL7, SESN2, ZNF777, BDNF, SNCB, ZFAND2A, SNX21, PAEP, EIF1B, ZNF416, COLGALT2, LMAN2L, VRK3, HAP1, VGLL2, EMC3, BNIP3, CHRNB1, TPBG, TEAD3, SCAMP2,
VSIR, XPNPEP3, KCTD11, FCHSD1, SPPL3, CXXC1, ZNF10, PPFIA2, FZD2, DPF2, MAIP1, PFN2, DDOST, SMIM29, ZNF410, RNF24, CCDC160, FGFR1, HTN3, TCP1, AARS1, CCL3, BBIP1, CABLES1, ADRA2A,
JUP, ATP6V0C, HM13, GDAP1L1, TSPYL2, CITED2, DYNC2LI1, UAP1L1, CBX4, ATF5, ATF7IP2, CLN8, VMA12, ARL14EPL, PWWP3A, ZDHHC22, DNTTIP1, HOXB9, GPR162, LAPTM4A, ZNF821, LCN10, BLOC1S3, FGD3, OPTN,
ZNF77, HSPA1A, KDM7A, COMMD9, GPHRB, SUPV3L1, RBM14-RBM4, ABHD4, HOXB5, NDEL1, PIP4P1, LAMA5, DUSP12, CHIC2, CSRNP1, LGALS3, MYADM, CCL18, KLF4, DCUN1D3, SYS1, MAX, JUND, POFUT2, STC2,
CDPF1, VAMP1, ATP6V0A1, NKX1-2, UNC5B, ADM, IL31, FZD4, FOS, IFI30, EEIG1, PGPEP1, C17orf67, RFX1, POLR2C, SPINK1, ATP6V1G1, EIF2S2, VEGFA, ISL2, PNRC1, AGPAT4, RNF138, INHBE, PHETA1,
ULBP3, PPID, CARS1, LY9, ARF1, KRT10, ESRP1, ATF4, ING1, BAIAP2, PGM3, TFPI, PXDC1, SLC9A9, BEX5, FOXO4, C17orf114, SNX3, MKRN1, KRTAP7-1, RFPL2, PELO, HOXC13, SPHK2, MNMIP1,
PSMD14, NUDT9, ATP6V1H, LAMP1, SLC35A2, TMEM198, DNAJB11, SCN5A, MAFG, CFAP36, CYP2S1, PER1, FBXL20, SLC48A1, EFNA3, TSLIG1, APOBEC3A_B, ATF3, KLHL21, DLX2, YIPF3, WASHC2A, RNF224, SHC1, RNF185,
RHBDD2, TUBA1C, NAT8, AKT1S1, CCDC174, DDIT4L, DLL1, VDAC2, DBNDD1, MLKL, PCSK6, SYF2, TPST1, CETN2, MICB, CFAP77, SLC35F6, SH3BP5L, CAMLG, ST13, GSTA4, SPRR3, BCL2L11, MED8, TMED9,
HSPA5, GCGR, RPN1, GKN1, UBC, GKAP1, ZCCHC24, SEMA6C, RRBP1, TSPAN9, ATP6V0D1, RPF1, COLEC11, OSGIN1, MRFAP1L1, ST7L, CCDC28A, TRIB3, C1orf52, HUNK, VSIG2, HNRNPLL, RNF122, KDELR2, TPT1,
TMEM126A, RGCC, C2CD2L, JUN, SLC1A5, ARL8A, SLC38A1, OSER1, CASP10, PSMD2, HIKESHI, PDIA6, BAAT, TMUB2, MUL1, GRHL1, INHBC, NIPAL3, GON7, GCSAML, LTAP1, HEXA, SQSTM1, KLF2, YARS1,
P4HB, WNT4, SUMF1, DPF3, RRAGD, ZNF211, ATG13, BCAS2, CTSD, SEPHS2, PDE4DIP, RPN2, GDF15, PLIN2, KIZ, UBE2Q1, ACYP2, MTSS1, DTX3, C15orf62, LGALS8, SRPRB, NKX3-1, FUCA1, SEC61A2,
CCDC163, RETREG2, PLPP5, WFS1, SEMA3E, SPNS1, PPFIA3, ERP44, SLC9A1, RAB11FIP5, TM2D2, VGF, RAB3A, NPC2, HERPUD1, LONP1, ADRA2B, TNFRSF10D, NAXD, CERKL, OSR2, DNAJC7, SEC13, DYRK1B, SRP68,
ZNF212, RNF114, GNPDA1, TEX29, CTSV, PCDHB1, HSPD1, GNG11, SFXN5, CXCL16, TMEM273, GLRX, SLC26A11, RTTN, DNAJB9, IER5L, GPNMB, TM9SF1, NCKAP5L, NTAN1, C11orf87, ERRFI1, CCDC194, IFITM10, PRDX1,
NXF1, SSX4B, ANKFN1, OTUD1, PCGF3, HAX1, TCERG1L, UBE2B, ZNF436, RBM33-DT, MCOLN1, IFT52, FBXO32, HSP90B1, H3-7, NLRP1, RHEB, ZRSR2, CYB5R1, AKIRIN2, CSRP2, EFNB2, AIG1, NT5DC4, RSL24D1,
HSBP1L1, NRIP3, SCRT2, PSMC4, RAD9A, SGIP1, OR56B1, H4C15, MLLT11, CNIH2, BAG3, AP4B1, TSC22D3, CALR, ZNF703, HSPB1, CCT3, PPP2R5B, PCBD1, CLEC1B, NAB2, VCP, KCNJ4, SLC39A7, MAPK8IP1,
MAPRE3, ORM1, SYVN1, TRIM63, ADAT3, OR51E2, TGIF1, STX3, CHRNA5, CDK18, PIK3IP1, ZNF329, ZNF555, MRFAP1, SYNGR3, CTSB, KATNB1, CDKN1C, SPATA2L, ENGASE, RGS2, DOK7, VAMP3, TERF2IP, ZNF165,
HSPA6, EFNB1, C2CD4C, NFIL3, RWDD2A, RND1, ULBP1, SGK1, MRPL18, SLC6A9, HSP90AB1, CACFD1, DVL2, NPHP1, AAR2, METRNL, NATD1, GOLT1A, TMEM62, DDIT4, STYK1, PSMB2, FRG1, MPZL3, ITPRIP,
KCMF1, RETREG1, LTO1, KLHL25, H2AB1, ISY1-RAB43

Set: GSE229914_2_v_3_keap1_human
arh 77 keap1 ko rep cell line b dmso vs arh 77 keap1 ko 0.4 î¼m cddo 2p im rep cell line b (RummaGEO, )
Study: GSE229914
Link: https://rummageo.com/term-search?q=GSE229914
